Organism: Homo sapiens
Source: Harmonizome dataset LINCS L1000 CMAP Chemical Perturbation Consensus Signatures
Set type: small molecule perturbation
Association: gene-small molecule associations by differential expression of gene following small molecule perturbation
Measurement: gene expression by L1000 assay

Increased expression (140):
ECHDC1, EXOSC4, PALS1, PPP2R2D, MTHFS, RAB40AL, SLC49A3, HDAC2, NDC1, RBBP9, ROM1, RABEP1, FAM216A, CTSS, CUTC, GART, CHRNA5, SEPTIN8, GTF2I, PDE9A, HDGFL3, ELAVL1, CTTN, POLR3K, ABI2,
SPDL1, SRSF7, OR51E2, METTL1, MRPL42, SLC19A1, TFB1M, POLE2, FAS, RAD51C, AGPAT3, GINS1, TDP1, BMP3, IL2RA, DTYMK, EHMT1, RPE, RDX, C3orf18, MAPKAPK5, XRCC5, RFX7, RCC1, UBA3,
NR6A1, NOS1, UEVLD, IFT81, ZBTB25, MAK, RABEPK, HEMK2, CREB1, S100A4, MTCH2, CPVL, HACD3, GLIPR1, IL12B, MRM2, RNF8, IVD, GNL3, TREM2, PGM5, WDR12, GEMIN6, MRTO4, CAB39L,
KLF5, PCDHB3, KLHL23, NOP16, BAG2, PAFAH1B2, NOL6, DDX46, CIAO1, ANAPC1, PART1, JADE2, ZNF696, TAF9B, PCDHB12, MTNAP1, ZNF239, TFDP1, MCM3AP-AS1, RAD51D, ADGRE1, TMEM223, WDR4, MYO19, CRYGC,
WNT8B, ITPA, PVT1, EMC8, ACR, FBXL8, WARS2, E2F5, FIRRM, RRP9, ZWILCH, ZNF43, THAP11, ENTR1, SNAPC2, GLRX3, TFAP4, ZNF7, H4C1, ZNF613, NOC3L, RRS1, CLUL1, OSGEPL1, MRPL17,
HSF2BP, PPARG, IRF5, RNF14, LHX1, NSMAF, NME4, WDR76, ALKBH4, SNRPB, SRSF10, HOXD13, PDX1, CENPX, DCTPP1

Decreased expression (145):
- HMGCR (3-hydroxy-3-methylglutaryl-CoA reductase)
- INSIG1 (insulin induced gene 1)
- RNMT (RNA guanine-7 methyltransferase)
- ASNS (asparagine synthetase (glutamine-hydrolyzing))
- SEL1L (SEL1L adaptor subunit of SYVN1 ubiquitin ligase)
- TMEM97 (transmembrane protein 97)
- PCK2 (phosphoenolpyruvate carboxykinase 2, mitochondrial)
- XBP1 (X-box binding protein 1)
- JARID2 (jumonji and AT-rich interaction domain containing 2)
- BHLHE40 (basic helix-loop-helix family member e40)
- WARS1 (tryptophanyl-tRNA synthetase 1)
- TSC22D3 (TSC22 domain family member 3)
- BTG1 (BTG anti-proliferation factor 1)
- HMGCS1 (3-hydroxy-3-methylglutaryl-CoA synthase 1)
- MSMO1 (methylsterol monooxygenase 1)
- TXLNA (taxilin alpha)
- ZC3H11A (zinc finger CCCH-type containing 11A)
- SREBF2 (sterol regulatory element binding transcription factor 2)
- RYBP (RING1 and YY1 binding protein)
- TMEM41B (transmembrane protein 41B)
- SARS1 (seryl-tRNA synthetase 1)
- CHAC1 (ChaC glutathione specific gamma-glutamylcyclotransferase 1)
- EIF2AK3 (eukaryotic translation initiation factor 2 alpha kinase 3)
- HMBOX1 (homeobox containing 1)
- MLEC (malectin)
- ELMO1 (engulfment and cell motility 1)
- ASS1 (argininosuccinate synthase 1)
- GARS1 (glycyl-tRNA synthetase 1)
- BSDC1 (BSD domain containing 1)
- ABHD2 (abhydrolase domain containing 2, acylglycerol lipase)
- ATP2A2 (ATPase sarcoplasmic/endoplasmic reticulum Ca2+ transporting 2)
- STARD5 (StAR related lipid transfer domain containing 5)
- CDH1 (cadherin 1)
- CLCN3 (Cl-/H+ antiporter 3)
- JUND (JunD proto-oncogene, AP-1 transcription factor subunit)
- FICD (FIC domain protein adenylyltransferase)
- HYOU1 (hypoxia up-regulated 1)
- NSDHL (NAD(P) dependent 3-beta-hydroxysteroid dehydrogenase NSDHL)
- CLCN6 (Cl-/H+ antiporter 6)
- SLC33A1 (solute carrier family 33 member 1)
- LEPROTL1 (leptin receptor overlapping transcript like 1)
- ZBTB18 (zinc finger and BTB domain containing 18)
- GOT1 (glutamic-oxaloacetic transaminase 1)
- TPP1 (tripeptidyl peptidase 1)
- MTHFD2 (methylenetetrahydrofolate dehydrogenase (NADP+ dependent) 2, methenyltetrahydrofolate cyclohydrolase)
- KCTD13 (potassium channel tetramerization domain containing 13)
- SLC2A3 (solute carrier family 2 member 3)
- PHGDH (phosphoglycerate dehydrogenase)
- AMMECR1 (AMMECR nuclear protein 1)
- CTH (cystathionine gamma-lyase)
- HERPUD1 (homocysteine inducible ER protein with ubiquitin like domain 1)
- TMEM183A (transmembrane protein 183A)
- VAMP1 (vesicle associated membrane protein 1)
- ERP29 (endoplasmic reticulum protein 29)
- NFIL3 (nuclear factor, interleukin 3 regulated)
- NMRK1 (nicotinamide riboside kinase 1)
- PRKAB1 (protein kinase AMP-activated non-catalytic subunit beta 1)
- CEMIP2 (cell migration inducing hyaluronidase 2)
- NR4A1 (nuclear receptor subfamily 4 group A member 1)
- INHBE (inhibin subunit beta E)
- COPG1 (coat protein complex I subunit gamma 1)
- HDAC5 (histone deacetylase 5)
- SARAF (store-operated calcium entry associated regulatory factor)
- ATG13 (autophagy related 13)
- RNF19B (ring finger protein 19B)
- TSC1 (TSC complex subunit 1)
- FDFT1 (farnesyl-diphosphate farnesyltransferase 1)
- FGF9 (fibroblast growth factor 9)
- TMEM131L (transmembrane 131 like)
- C6 (complement C6)
- BNIP3L (BCL2 interacting protein 3 like)
- DVL2 (dishevelled segment polarity protein 2)
- DDIT4 (DNA damage inducible transcript 4)
- NUPR1 (nuclear protein 1, transcriptional regulator)
- ICE1 (interactor of little elongation complex ELL subunit 1)
- HBP1 (HMG-box transcription factor 1)
- VAMP2 (vesicle associated membrane protein 2)
- CBX7 (chromobox 7)
- GOLPH3L (golgi phosphoprotein 3 like)
- C1S (complement C1s)
- ARHGAP5 (Rho GTPase activating protein 5)
- TOB2 (transducer of ERBB2, 2)
- ZCCHC8 (zinc finger CCHC-type containing 8)
- CEACAM21 (CEA cell adhesion molecule 21)
- NGFR (nerve growth factor receptor)
- TRIB3 (tribbles pseudokinase 3)
- NDEL1 (nudE neurodevelopment protein 1 like 1)
- SDC3 (syndecan 3)
- TRIB1 (tribbles pseudokinase 1)
- YTHDC1 (YTH N6-methyladenosine RNA binding protein C1)
- RAB6A (RAB6A, member RAS oncogene family)
- COL15A1 (collagen type XV alpha 1 chain)
- SERPING1 (serpin family G member 1)
- CALCOCO1 (calcium binding and coiled-coil domain 1)
- SAR1A (secretion associated Ras related GTPase 1A)
- DNAJB6 (DnaJ heat shock protein family (Hsp40) member B6)
- EIF1 (eukaryotic translation initiation factor 1)
- ITGA9 (integrin subunit alpha 9)
- ANK2 (ankyrin 2)
- LIPG (lipase G, endothelial type)
- WDR45 (WD repeat domain 45)
- TERF2IP (TERF2 interacting protein)
- RNF187 (ring finger protein 187)
- TFIP11 (tuftelin interacting protein 11)
- NFASC (neurofascin)
- SPCS3 (signal peptidase complex subunit 3)
- SPSB3 (splA/ryanodine receptor domain and SOCS box containing 3)
- CERT1 (ceramide transporter 1)
- DMPK (DM1 protein kinase)
- RMC1 (regulator of MON1-CCZ1)
- CERS6 (ceramide synthase 6)
- BCL9 (BCL9 transcription coactivator)
- LAX1 (lymphocyte transmembrane adaptor 1)
- NCOA3 (nuclear receptor coactivator 3)
- GOLGB1 (golgin B1)
- SEC61A1 (SEC61 translocon subunit alpha 1)
- TSPYL2 (TSPY like 2)
- CCDC28A (coiled-coil domain containing 28A)
- CAMK2B (calcium/calmodulin dependent protein kinase II beta)
- CTC1 (CST telomere replication complex component 1)
- MMUT (methylmalonyl-CoA mutase)
- HSPA13 (heat shock protein family A (Hsp70) member 13)
- ZNF24 (zinc finger protein 24)
- CYP51A1 (cytochrome P450 family 51 subfamily A member 1)
- HNRNPH2 (heterogeneous nuclear ribonucleoprotein H2)
- SLC36A1 (solute carrier family 36 member 1)
- RAP1GAP2 (RAP1 GTPase activating protein 2)
- AFTPH (aftiphilin)
- TIAM1 (TIAM Rac1 associated GEF 1)
- LUM (lumican)
- PTPN6 (protein tyrosine phosphatase non-receptor type 6)
- ATP2B1 (ATPase plasma membrane Ca2+ transporting 1)
- YPEL5 (yippee like 5)
- DIO1 (iodothyronine deiodinase 1)
- IDI1 (isopentenyl-diphosphate delta isomerase 1)
- CRKL (CRK like proto-oncogene, adaptor protein)
- CDK5RAP3 (CDK5 regulatory subunit associated protein 3)
- DACT1 (dishevelled binding antagonist of beta catenin 1)
- COL6A1 (collagen type VI alpha 1 chain)
- ACKR1 (atypical chemokine receptor 1 (Duffy blood group))
- SUSD6 (sushi domain containing 6)
- MACO1 (macoilin 1)
- NUCB1 (nucleobindin 1)
- CDK2AP2 (cyclin dependent kinase 2 associated protein 2)
- FEM1C (fem-1 homolog C)

Set: BRD-K95740363
